Set: KDM2A
Species: Homo sapiens
Database: Harmonizome dataset LINCS L1000 CMAP CRISPR Knockout Consensus Signatures
Description: lysine (K)-specific demethylase 2A. This gene encodes a member of the F-box protein family which is characterized by an approximately 40 amino acid motif, the F-box. The F-box proteins constitute one of the four subunits of ubiquitin protein ligase complex called SCFs (SKP1-cullin-F-box), which function in phosphorylation-dependent ubiquitination. The F-box proteins are divided into 3 classes: Fbws containing WD-40 domains, Fbls containing leucine-rich repeats, and Fbxs containing either different protein-protein interaction modules or no recognizable motifs. The protein encoded by this gene belongs to the Fbls class and, in addition to an F-box, contains at least six highly degenerated leucine-rich repeats. This family member plays a role in epigenetic silencing. It nucleates at CpG islands and specifically demethylates both mono- and di-methylated lysine-36 of histone H3. Alternative splicing results in multiple transcript variants. [provided by RefSeq, Jan 2012] (NCBI Entrez Gene Database, 22992)
Link: https://ncbi.nlm.nih.gov/gene/22992
Set type: gene perturbation
Association: gene-gene associations by differential expression of gene A following perturbation of gene B
Measurement: gene expression by L1000 assay

Increased expression (249):
S100A8, S100A9, ALDH1A1, ANXA1, CXCL8, TCN1, ABLIM1, CDC25B, ATP6V1D, S100A7, GUSBP3, ADM, CXCL1, PDZK1IP1, KLK10, KYNU, CLEC2B, CEACAM5, CD55, NRCAM, SGK1, SERPINB4, SERPINB3, CEACAM6, IGFBP5,
TRIM29, LCN2, CX3CR1, CHAC1, AZGP1, FABP4, HBB, TRIM22, AKR1B10, GUCY2C, CSTA, PI3, TNFSF10, CAV2, MAGEA3, NPIPB3, LXN, S100A12, RGCC, COG7, KLK6, KRT23, CFI, NUSAP1, THBS2,
TGFBR2, CEMIP, TLR4, DSG3, MYOF, C3, SERPINB2, PDGFD, AKR1C3, SLPI, AQP3, SLC6A14, BTF3P11, STC1, LY96, VSNL1, MKNK2, TM4SF1, SLC38A2, SERPINE2, ACTA2, VNN1, RARRES1, SIRPA, ASS1,
PTK2, SLC2A3, COL15A1, TMCC1, TARBP1, IRS2, PPL, RAPGEF4, CEBPB, SPRR3, SLC7A11, IFI16, RND3, TNFAIP2, PTPRG, SPRR2B, MFAP5, MYRF, PXDN, SERPINB5, LSM5, MVP, KLK8, CHST15, ADAMTS5,
RALB, GABRE, GIMAP4, SLC12A2, INHBB, CXCL12, CUX1, CASP10, GBP2, FCGR3B, CXCL6, TRIM16, CRISP3, YPEL5, TTN, SOD2, GOLGA8A, RCBTB2, CFD, DOCK9, ALDH3A1, CDH3, TPBG, SKAP2, VLDLR,
ASAP1, DNMT3A, FLT1, MEIS1, ATP2A2, GASK1B, RECK, DTX4, MARCKS, MNDA, ZKSCAN1, ITGAM, SLC2A1, EHD3, COL5A2, SLC2A5, KRT6A, IFI27, ZMAT3, PCCB, S100P, ASXL2, NOTCH2NLA, LYZ, CDKN1A,
PRTN3, VCAN, TNFRSF21, BTG1, CLCA2, RUNX1, ALCAM, ADGRL2, RASSF2, FGG, ZNF160, NDRG1, DEPTOR, AOX1, AUTS2, MAP7, SCD, MMP2, CITED2, HEG1, CDC42SE1, GAS1, STATH, STON1, KLK11,
C1S, SNTB1, RGS5, NPAS2, TFAP2C, IL1B, CXCL5, AHCYL1, MPO, ATP8B1, TMPRSS4, LRRC37A3, MXI1, CLIP1, SERPINB1, CAPN3, IFNGR1, PTHLH, ADAM10, IL1RN, PBX1, MORC4, PELI1, RRAGD, CSAD,
BEX3, MAF, TIMM22, KHDRBS3, KLK13, P3H2, JUP, SMPX, RUFY2, HSPA1A, RABEP2, LMCD1, CLDN10, NCALD, HLA-DRB1, FMO1, CELSR2, ZEB2, EGLN3, LGALS3BP, LDB3, GREM1, ZNF652, GDF15, SNCA,
PSAT1, LY6D, SH3YL1, SPRR1B, CAST, STC2, LAMA3, FBN1, PELI2, IGFBP4, DPYSL3, HLA-DRA, DCN, MYL2, DLD, GRK5, COL1A2, LASP1, CREB3L2, ECM1, MYO1B, OPHN1, FILIP1L, RNASE2

Decreased expression (249):
JCHAIN, STK26, GNAS, LTF, E2F2, RAMP1, TPSAB1, OLFM4, CHKB, MT1M, CXCL13, COCH, NVL, CD9, ZBTB18, PENK, SIRT3, POU2AF1, AMDHD2, FIS1, CDCA4, SFTPB, ACP5, EXOSC4, GLOD4,
PRMT1, CDH1, CCL5, PTMS, SLC26A3, RNF167, MOXD1, ECI2, MT1F, MLF1, PBK, CXCL14, SLC27A5, RPA3, MT1E, SLIT2, RGS1, LTBP2, ISOC2, TUBB6, MMP9, PRR7, MBD1, COL6A2, CHMP6,
FAM171A1, WASHC4, DDX39A, FKBP1B, APOBEC3B, CHI3L2, CYP1B1, FGFR3, CLCA1, CLMN, LTBP4, TMEM158, METRN, MMP1, UBE2S, LRFN4, EMP3, GCAT, NPM3, DEGS1, GCG, SERPINA3, FOXG1, RAPSN, IL7R,
LSM2, THAP12, FUS, FXYD1, TUBA3D, PNKP, TRPM4, CD8A, CD52, GSTO1, LCP1, YEATS4, TSPYL5, GUK1, PCP4, CD320, CRLF1, SELENOW, DHRS11, PSMD13, TMEM14B, PRKCB, BANP, ADAMDEC1, DHDDS,
BIRC5, POLE2, PTP4A2, RBM3, PLBD1, ICAM2, H1-0, ZG16, ACAN, ESR1, SKIC2, CD27, ITGBL1, BMP2, TMT1A, ATP2B1, MBL2, DUSP2, ATP13A3, CPM, CA12, POLR2L, GTF2H4, CYBA, TM9SF3,
INPP5A, TMEM38B, CD81, PTGDS, GAL, TGFB1I1, MOK, SLC39A4, COMP, CCDC92, ARL3, CR2, NAPA, RCAN3, NSMF, SPINK1, PRKCZ, SERPINF1, PLEKHF2, AKR7A3, PFKL, RMI1, GNPTAB, EVA1B, DSP,
CTSH, UAP1, NFIC, HAMP, GNA11, SMAD7, ADAM9, GRB14, UBE2M, PFN2, GANAB, PSIP1, AQP8, BPHL, CLDN4, LPAR1, TMEM106B, OSBPL8, IGFBP1, SIVA1, CD151, MT1G, SMC1A, ZNF787, RBX1,
HES1, MS4A12, RPS6KB2, BANF1, BEX1, C3orf52, CNOT7, NFIB, MTCH2, SCUBE2, PRPF19, RHOC, TWF1, PLTP, DBF4, TAF15, HMGN2, DPM3, EXOSC9, NEK3, GATA3, SMTN, PAGE4, DNASE1L3, MRPL12,
ADK, ZDHHC4, SUV39H1, PCYT2, RNASEH2A, MACROH2A2, CCL19, PLAAT1, DVL1, ZNRD2, VRK1, SFTPA2, DACH1, GNAL, TBCD, SNRNP40, PLK1, TRIM28, RAC3, TMEM231, LOC283683, SIGIRR, FUCA1, OGFOD3, MEST,
TRMT5, ATG4B, ERLIN1, HMGN4, CCNF, NINJ2, NCAPH2, NUDT1, MRPL20, LSM4, EFHC2, SLC37A4, SH3GLB2, IRX5, A2M, CD177, RAB13, LSP1, FABP1, TACC3, ABHD3, ENPP2, ID1, CCNA2
